clozapine-5265
Homo sapiens, Harmonizome dataset CMAP Signatures of Differentially Expressed Genes for Small Molecules

Set type: small molecule perturbation
Association: gene-small molecule associations by differential expression of gene following small molecule perturbation
Measurement: gene expression by microarray

Increased expression (98):
- ABCC3 (ATP binding cassette subfamily C member 3)
- ACSF2 (acyl-CoA synthetase family member 2)
- AIPL1 (AIP like 1 HSP90 co-chaperone)
- AP1S1 (adaptor related protein complex 1 subunit sigma 1)
- ARAP1 (ArfGAP with RhoGAP domain, ankyrin repeat and PH domain 1)
- ARID3B (AT-rich interaction domain 3B)
- ARTN (artemin)
- ATM (ATM serine/threonine kinase)
- CACNB1 (calcium voltage-gated channel auxiliary subunit beta 1)
- CD52 (CD52 molecule)
- CFLAR (CASP8 and FADD like apoptosis regulator)
- CHRNA2 (cholinergic receptor nicotinic alpha 2 subunit)
- CLCN4 (Cl-/H+ antiporter 4)
- CLDN11 (claudin 11)
- CTNS (cystinosin, lysosomal cystine transporter)
- DCN (decorin)
- DMXL2 (Dmx like 2)
- DOP1B (DOP1 leucine zipper like protein B)
- DPF1 (double PHD fingers 1)
- DRD2 (dopamine receptor D2)
- DUSP4 (dual specificity phosphatase 4)
- EFNB3 (ephrin B3)
- EHBP1L1 (EH domain binding protein 1 like 1)
- ENTPD1 (ectonucleoside triphosphate diphosphohydrolase 1)
- EXOC7 (exocyst complex component 7)
- EYA3 (EYA transcriptional coactivator and phosphatase 3)
- FLRT2 (fibronectin leucine rich transmembrane protein 2)
- FOXG1 (forkhead box G1)
- GGT1 (gamma-glutamyltransferase 1)
- GM2A (ganglioside GM2 activator)
- GOLGA2 (golgin A2)
- GPR137 (G protein-coupled receptor 137)
- GPR157 (G protein-coupled receptor 157)
- GUSBP3 (GUSB pseudogene 3)
- HCN2 (hyperpolarization activated cyclic nucleotide gated potassium and sodium channel 2)
- HDAC7 (histone deacetylase 7)
- HFE (homeostatic iron regulator)
- HIVEP3 (HIVEP zinc finger 3)
- HNRNPD (heterogeneous nuclear ribonucleoprotein D)
- HSPG2 (heparan sulfate proteoglycan 2)
- IL6ST (interleukin 6 cytokine family signal transducer)
- INSIG1 (insulin induced gene 1)
- JUN (Jun proto-oncogene, AP-1 transcription factor subunit)
- KLRD1 (killer cell lectin like receptor D1)
- LDLR (low density lipoprotein receptor)
- LRRC1 (leucine rich repeat containing 1)
- LRRC37A3 (leucine rich repeat containing 37 member A3)
- LSS (lanosterol synthase)
- MAP1LC3C (microtubule associated protein 1 light chain 3 gamma)
- MAP4 (microtubule associated protein 4)
- MARK4 (microtubule affinity regulating kinase 4)
- MIR622 (microRNA 622)
- MR1 (major histocompatibility complex, class I-related)
- MTSS2 (MTSS I-BAR domain containing 2)
- N4BP2L2-IT2 (N4BPL2 intronic transcript 2)
- NEAT1 (nuclear paraspeckle assembly transcript 1)
- NFATC1 (nuclear factor of activated T cells 1)
- NFKBIL1 (NFKB inhibitor like 1)
- NHERF2 (NHERF family PDZ scaffold protein 2)
- NPR2 (natriuretic peptide receptor 2)
- OXCT2 (3-oxoacid CoA-transferase 2)
- PCDH7 (protocadherin 7)
- PCDHGA8 (protocadherin gamma subfamily A, 8)
- PER2 (period circadian regulator 2)
- PIP5K1A (phosphatidylinositol-4-phosphate 5-kinase type 1 alpha)
- PKNOX2 (PBX/knotted 1 homeobox 2)
- PLA2G3 (phospholipase A2 group III)
- PLTP (phospholipid transfer protein)
- PODXL2 (podocalyxin like 2)
- PPFIBP2 (PPFIB scaffold protein 2)
- PVT1 (Pvt1 oncogene)
- RAB3GAP2 (RAB3 GTPase activating non-catalytic protein subunit 2)
- RAB6B (RAB6B, member RAS oncogene family)
- RBL2 (RB transcriptional corepressor like 2)
- RNF208 (ring finger protein 208)
- RPL35A (ribosomal protein L35a)
- S100A8 (S100 calcium binding protein A8)
- SARM1 (sterile alpha and TIR motif containing 1)
- SCN10A (sodium voltage-gated channel alpha subunit 10)
- SERPINI2 (serpin family I member 2)
- SHOX2 (SHOX homeobox 2)
- SLC1A4 (solute carrier family 1 member 4)
- SLC24A1 (solute carrier family 24 member 1)
- SLC24A3 (solute carrier family 24 member 3)
- SLC39A9 (solute carrier family 39 member 9)
- SLC7A11 (solute carrier family 7 member 11)
- SRGAP3 (SLIT-ROBO Rho GTPase activating protein 3)
- STARD13 (StAR related lipid transfer domain containing 13)
- SUZ12P1 (SUZ12 pseudogene 1)
- SYNJ2 (synaptojanin 2)
- TBC1D22A (TBC1 domain family member 22A)
- THBD (thrombomodulin)
- TREX1 (three prime repair exonuclease 1)
- UNC119 (unc-119 lipid binding chaperone)
- VN1R1 (vomeronasal 1 receptor 1)
- XIST (X inactive specific transcript)
- ZER1 (zyg-11 related cell cycle regulator)
- ZNF76 (zinc finger protein 76)

Decreased expression (99):
- OR7E156P (olfactory receptor family 7 subfamily E member 156 pseudogene)
- NPM3 (nucleophosmin/nucleoplasmin 3)
- TCTN2 (tectonic family member 2)
- RGS20 (regulator of G protein signaling 20)
- KCNN2 (potassium calcium-activated channel subfamily N member 2)
- H2BC17 (H2B clustered histone 17)
- ATP10D (ATPase phospholipid transporting 10D (putative))
- FKBP10 (FKBP prolyl isomerase 10)
- KCNQ3 (potassium voltage-gated channel subfamily Q member 3)
- DNAH17 (dynein axonemal heavy chain 17)
- EN2 (engrailed homeobox 2)
- ERCC6 (ERCC excision repair 6, chromatin remodeling factor)
- USB1 (U6 snRNA biogenesis phosphodiesterase 1)
- STK25 (serine/threonine kinase 25)
- SIX1 (SIX homeobox 1)
- IFI6 (interferon alpha inducible protein 6)
- ADAM2 (ADAM metallopeptidase domain 2)
- CDC37 (cell division cycle 37, HSP90 cochaperone)
- PCDHA5 (protocadherin alpha 5)
- CAMK4 (calcium/calmodulin dependent protein kinase IV)
- HS3ST3A1 (heparan sulfate-glucosamine 3-sulfotransferase 3A1)
- GNG3 (G protein subunit gamma 3)
- IL22 (interleukin 22)
- ODAD2 (outer dynein arm docking complex subunit 2)
- CLBA1 (clathrin binding box of aftiphilin containing 1)
- TUBA4B (tubulin alpha 4b)
- EFNA3 (ephrin A3)
- FGL1 (fibrinogen like 1)
- LRP2 (LDL receptor related protein 2)
- MYOZ3 (myozenin 3)
- VASH1 (vasohibin 1)
- NTF3 (neurotrophin 3)
- TUBA3C (tubulin alpha 3c)
- HDAC11 (histone deacetylase 11)
- NOCT (nocturnin)
- ITGA8 (integrin subunit alpha 8)
- FBXO31 (F-box protein 31)
- LHX1 (LIM homeobox 1)
- IL2 (interleukin 2)
- CXXC4 (CXXC finger protein 4)
- BCO1 (beta-carotene oxygenase 1)
- GCNT2 (glucosaminyl (N-acetyl) transferase 2 (I blood group))
- PDPR (pyruvate dehydrogenase phosphatase regulatory subunit)
- YIF1B (Yip1 interacting factor homolog B, membrane trafficking protein)
- FOSL1 (FOS like 1, AP-1 transcription factor subunit)
- DEF6 (DEF6 guanine nucleotide exchange factor)
- CNGB3 (cyclic nucleotide gated channel subunit beta 3)
- HPN (hepsin)
- RAB30 (RAB30, member RAS oncogene family)
- CRLF1 (cytokine receptor like factor 1)
- COPZ2 (coat protein complex I subunit zeta 2)
- DMTN (dematin actin binding protein)
- ZNF205 (zinc finger protein 205)
- CFAP69 (cilia and flagella associated protein 69)
- EAF2 (ELL associated factor 2)
- ZNF747 (zinc finger protein 747)
- RASSF2 (Ras association domain family member 2)
- CDON (cell adhesion associated, oncogene regulated)
- MMP2 (matrix metallopeptidase 2)
- SERPINF1 (serpin family F member 1)
- NEUROD4 (neuronal differentiation 4)
- YY2 (YY2 transcription factor)
- MFAP2 (microfibril associated protein 2)
- ELSPBP1 (epididymal sperm binding protein 1)
- RCAN3 (regulator of calcineurin 3)
- MAST3 (microtubule associated serine/threonine kinase 3)
- TAF15 (TATA-box binding protein associated factor 15)
- CNR2 (cannabinoid receptor 2)
- ARHGEF17 (Rho guanine nucleotide exchange factor 17)
- KIF5A (kinesin family member 5A)
- ARC (activity regulated cytoskeleton associated protein)
- GSTP1 (glutathione S-transferase pi 1)
- RFPL3 (ret finger protein like 3)
- STIM1 (stromal interaction molecule 1)
- CDK20 (cyclin dependent kinase 20)
- LOC390998
- KIF13B (kinesin family member 13B)
- GABRB2 (gamma-aminobutyric acid type A receptor subunit beta2)
- PDK2 (pyruvate dehydrogenase kinase 2)
- CIDEC (cell death inducing DFFA like effector c)
- ABCA7 (ATP binding cassette subfamily A member 7)
- TRMT44 (tRNA methyltransferase 44 homolog)
- TSGA10 (testis specific 10)
- OR12D2 (olfactory receptor family 12 subfamily D member 2)
- ZBTB25 (zinc finger and BTB domain containing 25)
- DNAJA4 (DnaJ heat shock protein family (Hsp40) member A4)
- KLF2 (KLF transcription factor 2)
- ARMC6 (armadillo repeat containing 6)
- KREMEN2 (kringle containing transmembrane protein 2)
- IFI27 (interferon alpha inducible protein 27)
- AOC2 (amine oxidase copper containing 2)
- POLR3D (RNA polymerase III subunit D)
- PHEX (phosphate regulating endopeptidase X-linked)
- CTAGE1 (cutaneous T cell lymphoma-associated antigen 1)
- LGALS4 (galectin 4)
- DENND2B (DENN domain containing 2B)
- PRKCE (protein kinase C epsilon)
- MADCAM1 (mucosal vascular addressin cell adhesion molecule 1)
- KLF7 (KLF transcription factor 7)
